Organism: Homo sapiens
Source: KEA3, L1000FWD kinase drug targets library
Content: genes that change under drugs that target the kinase (L1000)

Genes (453):
AARS1, ABCC5, ABCG2, ABLIM1, ACTC1, ADA2, ADAMTS1, ADGRA3, ADGRG6, ADRB2, AHNAK2, AHR, AHSA1, AKR1B10, AKR1C1, AKR1C2, AKR1C3, ALCAM, ALDH1A3, AMACR, AMDHD2, AMMECR1, ANKRD10, ANP32B, ANXA10,
AP1S1, APBB2, APP, AREG, ARFGEF1, ARG2, ARHGAP29, ARHGAP5, ARHGEF2, ARMCX3, ASB9, ASNS, ATF4, ATXN10, AUTS2, AZU1, BACE1, BAG2, BAG3, BAX, BCAP31, BCL11A, BET1, BEX3, BHLHE40,
BHLHE41, BMP2, BSG, BST2, C3, CA12, CALM1, CAMSAP2, CARS1, CBLB, CBS, CCDC86, CCNA1, CCNB1IP1, CCNB2, CCP110, CD200, CD24, CD36, CD40, CD69, CD70, CDC42, CDC42BPA, CDC42EP3,
CDCA4, CDKN1C, CEACAM6, CEBPG, CELF2, CHAC1, CIRBP, CKS2, CLC, CLIC2, CLIC4, COG5, COL4A1, COL4A5, COL4A6, COL6A1, COL7A1, COPS7A, CRABP2, CSF2RB, CST1, CTAG2, CTBP2, CTBS, CTSC,
CTSG, CX3CR1, CXCL14, CXCL3, CXCL5, CXCL9, CYB561, CYP2A6, CYP4B1, DACT1, DDIT3, DDIT4, DDX3X, DEFA4, DEFB1, DEGS1, DEPTOR, DHCR24, DHRS3, DIPK1A, DIXDC1, DKK1, DKK4, DNAJA1, DNAJB1,
DNAJB4, DPH5, DUSP6, DYNLL1, ECHDC3, EFS, EGR3, EHF, EIF2S2, EIF5A, ELANE, ELN, EMG1, EMP1, EMX2, ENPP2, EPB41L2, EPRS1, ERAP2, EXT1, EYA1, FABP5, FAM107A, FASTKD5, FCMR,
FGD6, FGF13, FGFR1, FGG, FKBP11, FLNB, FST, FXYD3, FYN, FZD7, GALNT1, GALNT14, GARS1, GATA2, GATM, GBP1, GCH1, GDF15, GEM, GGH, GLUL, GOLGA8B, GOT1, GPI, GPM6B,
GPX3, GREM1, GRIA2, GTPBP2, H1-0, H1-10, H2AC6, H2BC8, H3-3B, HAX1, HBE1, HERPUD1, HMGCS1, HNMT, HOXA10, HPRT1, HS2ST1, HSP90AA1, HSPA1A, HSPA2, HSPA4L, HSPA6, HSPA8, HSPB8, HSPD1,
HSPE1, HSPH1, IARS1, ID4, IDO1, IER5, IFI6, IFRD1, IGF1R, IGFBP3, IGFBP7, IGHD, IGHM, IGKV1-5, IGKV3-20, IGKV4-1, IGL, IGLJ3, IGLV2-23, IGLV3-19, IKZF1, IL17RB, INPP4B, IPO13, ISG20,
ITGA6, ITGB1, ITGB6, ITPR1, JCHAIN, JMJD6, JPT1, JUN, KCTD12, KDELR3, KDM3A, KIF20A, KLF4, KLF6, KRT19, KRT23, KYAT3, LDHA, LDHB, LGALS1, LRP4, LUM, LY6D, MAFB, MAFF,
MAGEA1, MAGEA12, MAGEA3, MAGEA4, MAGEA6, MAP7, MARS1, MB, ME2, MET, MICALL1, MLANA, MLEC, MLPH, MMP24, MMP3, MNDA, MOCOS, MOK, MOXD1, MS4A3, MSLN, MSRB1, MTA1, MTHFD2,
MTSS1, MUC16, MXRA5, MYC, NDRG2, NDUFA9, NDUFS4, NEFL, NFIL3, NIBAN1, NPR3, NPRL2, NRCAM, NUAK1, NUPR1, NXN, ODAM, OSMR, PAPOLA, PCCB, PCK2, PCYOX1, PDGFRA, PDLIM2, PDZD2,
PDZRN3, PHGDH, PHLDA1, PLAGL1, PLAT, PLAU, PLBD1, PLCB1, PLEC, PLEKHB2, PLOD2, PLPBP, PMAIP1, PNKP, PNMA8A, POLR1D, PPP1R11, PPP4R3A, PRDX2, PRKACB, PRKAR1A, PRP4K, PRSS16, PRTN3, PSAT1,
PSIP1, PSPH, PTGS2, PTHLH, PTN, PTPRE, PXDN, PYCR1, PYROXD1, RASA4, RASSF2, RBCK1, RCAN1, RELB, RFNG, RGS2, RIOX2, RNASE1, RNASE4, RNASE6, RNASET2, ROBO1, RPS4Y1, RPS6KA1, RPS6KA2,
RSL24D1, S100A14, S100A6, S100A7, SARS1, SAT1, SATB1, SCAND1, SCGB1D2, SCGB2A1, SCGB2A2, SEL1L3, SELL, SERP1, SERPINB2, SERPINB3, SERPINE2, SFN, SGK1, SH3YL1, SHMT2, SIX2, SLC16A3, SLC25A13, SLC2A1,
SLC38A1, SLC39A6, SLC3A2, SLC5A3, SLC5A6, SLC7A1, SLC7A11, SLIT2, SMAD1, SMC1A, SMURF2, SNX11, SOD2, SORBS2, SPEN, SPINK2, SPP1, SPRY2, ST14, ST6GALNAC5, STC1, STC2, STIP1, SYNGR3, SYNM,
TARS1, TBL1X, TCF4, TCF7L2, TENT5A, TERF1, TFDP1, TFF3, TGFBR2, THBS1, TKT, TKTL1, TM7SF3, TMEM158, TMEM164, TNC, TNFAIP2, TNFSF10, TNIP1, TOM1L1, TPTE, TRIB3, TRIM2, TRIOBP, TSC22D3,
TSPAN13, TTC19, TTLL1, TWIST1, TYR, TYRP1, UBE2G1, USP3, VAT1, VEGFA, VGLL1, WARS1, WASHC4, WIPF1, WNT5A, WSB1, XBP1, XIST, XPOT, YARS1, YWHAZ, ZBED1, ZBED2, ZFAND5, ZNF22,
ZNF331, ZNF43, ZNF804A

Set: AURKB.LCK.MKNK1.MKNK2.SGK1 CPC015 A375 6H:BRD-K42500029-001-01-9:10
